Gene list: Gallic acid (hydrate)_NCI-H661
Species: Homo sapiens
Database: Harmonizome dataset Tahoe Therapeutics Tahoe 100M Perturbation Atlas
Description: Gallic acid (hydrate) perturbation in NCI-H661 cell line (Tahoe Therapeutics)
Set type: drug perturbation
Association: gene-drug perturbation associations by differential expression of gene following drug perturbation
Measurement: gene expression by RNA-seq

Increased expression (100):
- CDH6 (cadherin 6)
- PCLO (piccolo presynaptic cytomatrix protein)
- GPC3 (glypican 3)
- SEMA3C (semaphorin 3C)
- HSP90AB1 (heat shock protein 90 alpha family class B member 1)
- HSPA5 (heat shock protein family A (Hsp70) member 5)
- VIM (vimentin)
- COL3A1 (collagen type III alpha 1 chain)
- HSP90AA1 (heat shock protein 90 alpha family class A member 1)
- ENO1 (enolase 1)
- PCDH9 (protocadherin 9)
- AKAP12 (A-kinase anchoring protein 12)
- BNIP3 (BCL2 interacting protein 3)
- RPL26 (ribosomal protein L26)
- CDH10 (cadherin 10)
- FN1 (fibronectin 1)
- TPT1 (tumor protein, translationally-controlled 1)
- MT2A (metallothionein 2A)
- PTMA (prothymosin alpha)
- NPM1 (nucleophosmin 1)
- RPL23 (ribosomal protein L23)
- HSP90B1 (heat shock protein 90 beta family member 1)
- RAD21 (RAD21 cohesin complex component)
- HMGB2 (high mobility group box 2)
- GOLGB1 (golgin B1)
- CSDE1 (cold shock domain containing E1)
- LDHA (lactate dehydrogenase A)
- PHF3 (PHD finger protein 3)
- GBE1 (1,4-alpha-glucan branching enzyme 1)
- HNRNPA2B1 (heterogeneous nuclear ribonucleoprotein A2/B1)
- NAP1L1 (nucleosome assembly protein 1 like 1)
- CANX (calnexin)
- RPS12 (ribosomal protein S12)
- DDIT4 (DNA damage inducible transcript 4)
- TOP2A (DNA topoisomerase II alpha)
- RPL37 (ribosomal protein L37)
- UACA (uveal autoantigen with coiled-coil domains and ankyrin repeats)
- SET (SET nuclear proto-oncogene)
- SQSTM1 (sequestosome 1)
- RPL31 (ribosomal protein L31)
- ROBO2 (roundabout guidance receptor 2)
- STAT1 (signal transducer and activator of transcription 1)
- RPS19 (ribosomal protein S19)
- NPAS3 (neuronal PAS domain protein 3)
- ASPH (aspartate beta-hydroxylase)
- CEP350 (centrosomal protein 350)
- TRPS1 (transcriptional repressor GATA binding 1)
- LMO7 (LIM domain 7)
- EIF3A (eukaryotic translation initiation factor 3 subunit A)
- PCDH17 (protocadherin 17)
- HNRNPH1 (heterogeneous nuclear ribonucleoprotein H1)
- ARHGAP5 (Rho GTPase activating protein 5)
- ZSWIM6 (zinc finger SWIM-type containing 6)
- DDX5 (DEAD-box helicase 5)
- MKI67 (marker of proliferation Ki-67)
- NFE2L2 (NFE2 like bZIP transcription factor 2)
- NFAT5 (nuclear factor of activated T cells 5)
- RPL9 (ribosomal protein L9)
- RASAL2 (RAS protein activator like 2)
- PRPF40A (pre-mRNA processing factor 40A)
- ZNF608 (zinc finger protein 608)
- SRRM2 (serine/arginine repetitive matrix 2)
- STMN1 (stathmin 1)
- HADHA (hydroxyacyl-CoA dehydrogenase trifunctional multienzyme complex subunit alpha)
- RPS17 (ribosomal protein S17)
- SRP14 (signal recognition particle 14)
- RPLP0 (ribosomal protein lateral stalk subunit P0)
- RPL10A (ribosomal protein L10a)
- PDS5A (PDS5 cohesin associated factor A)
- LRRFIP1 (LRR binding FLII interacting protein 1)
- CTNNA2 (catenin alpha 2)
- SFRP4 (secreted frizzled related protein 4)
- CUL4B (cullin 4B)
- SNAPC1 (small nuclear RNA activating complex polypeptide 1)
- RPL7 (ribosomal protein L7)
- PDE4D (phosphodiesterase 4D)
- RPS3 (ribosomal protein S3)
- RSRC2 (arginine and serine rich coiled-coil 2)
- SERINC1 (serine incorporator 1)
- WDPCP (WD repeat containing planar cell polarity effector)
- TMSB4X (thymosin beta 4 X-linked)
- CALCR (calcitonin receptor)
- BAZ1A (bromodomain adjacent to zinc finger domain 1A)
- ITSN2 (intersectin 2)
- RABGEF1 (RAB guanine nucleotide exchange factor 1)
- EZR (ezrin)
- PRKD1 (protein kinase D1)
- RPL37A (ribosomal protein L37a)
- MRPS30 (mitochondrial ribosomal protein S30)
- EGFR (epidermal growth factor receptor)
- NRIP1 (nuclear receptor interacting protein 1)
- USP53 (ubiquitin specific peptidase 53)
- KTN1 (kinectin 1)
- ATP1B1 (ATPase Na+/K+ transporting subunit beta 1)
- MPG (N-methylpurine DNA glycosylase)
- EFNA5 (ephrin A5)
- RACK1 (receptor for activated C kinase 1)
- ID1 (inhibitor of DNA binding 1)
- PRAG1 (PEAK1 related, kinase-activating pseudokinase 1)
- HSPD1 (heat shock protein family D (Hsp60) member 1)

Decreased expression (100):
FNDC3B SIPA1L3 TSC22D2 ITGAV RERE IMMP2L ATP5F1B ZFAND3 PARD3B MDK PABPC1 PRTG PFN1 WASF2 HS3ST5 ROBO1 MARCKS PLPP1 CADM2 KDM5B STRN3 THOC2 TMSB10 PEG10 BMPR2
RALGAPA1 POTEF PCBP2 SRPK2 ANK2 ACTN4 P4HA1 CDH4 PUM1 MRPS6 PICALM SLC5A3 PGAP1 MED13L BAZ2A KPNB1 SRP54 PBX3 RAD51B SBNO1 P4HB NOP58 PTPN14 GARS1 CLTC
MEIS2 TOX KMT2C ADGRL3 ARID4B RAB7A UPP1 IGF2BP3 RBM39 TENM3 ZBTB35 SMYD3 RAPGEF2 PPDPF RBMS3 GOLPH3 MAP4 RAB6A CAMTA1 JMJD1C ERBB4 ADAM9 LAMC1 PRR16 NCOR2
MKLN1 LRPPRC ATXN2 VPS54 KMT2A TCF12 BRWD1 PPP4R1 GLS2 ANKRD33B R3HDM1 ZCCHC7 SLC44A5 ZFR APLP2 GRB2 SIK3 UBE4B GPC4 CCNL1 IQGAP1 EIF4G3 NRG1 EVI5 ECT2
